# pancreatic cancer DOID-1793 human GSE49515 sample 555

Organism: Homo sapiens
Source: Enrichr library Disease Perturbations from GEO
Set type: genes differentially expressed in disease samples or models against controls
Resource: http://www.ncbi.nlm.nih.gov/geo/

Up-regulated or higher (312):
IFIT2, DERL3, NCF2, LOC100127972, MARCKS, FBP1, SIT1, PRR7, EIF1AY, IGF1, RGS18, NPDC1, SYNE3, AMH, TMEM176A, LGALS3BP, CDH18, LGALSL, H2BC3, LOC100130938, SDC1, SLC4A10, EMP1, CLEC1A, LOC100190986,
TTTY15, PLAG1, LOC100131564, HTR2B, CMTM5, KRT31, APOBEC3A, IFIT1, P2RX1, LOC100506902, FAM50B, LCN2, ANKRD36BP2, AHDC1, SLC16A14, ANO9, LOC100287927, HEMGN, FLJ00290, FAM3B, MCUR1, LINC00537, ITIH4, CCNE2, NEAT1,
ETHE1, MIR663AHG, TNNI1, PTGDS, LOC286272, SH3BGRL2, NEXN, CDC20, CCZ1B, GABBR1, LOC100287497, ENO2, GNG8, IFI27, KIR2DS3, GNG11, LOC286087, GPNMB, LOC100507273, GC, ARHGAP42, PNPT1, TMEM45A, TMTC1, TRAT1,
LAMP5, HAPLN3, GALNT12, CSH2, LRRN3, COL6A3, SELL, LOC389831, POP5, WDR11-DT, CFHR1, ZDHHC23, LOC100506395, SIGLEC1, USP18, NCOA2, USP9Y, LOC101928307, IGKV1D-8, LINC00853, TRMT13, EML6, DSP, SYNM, CD34,
ACSBG1, ZNF275, NT5C3A, MLH3, LOC145474, GLMP, SEC14L1P1, ANKRD33B, NFKBID, MYO15B, PARVB, TMEM40, VSTM1, FLJ38379, IGL, CAPN12, IL2RG, SSX5, PLAAT1, SNAPC1, SLC35D3, SERPINF1, TCL1A, ATP1B1, DMXL2,
GPR15, MX1, CFAP161, IGLV4-60, FAM171A1, LOC100510495, LOC100507153, PDZK1IP1, GRHL1, IL6, MIR155HG, KCNA4, DOCK10, ZNF766, ZNF385D, NSUN6, EPSTI1, SDC4, LY6E, EZH2, H1-3, CSN3, ZDBF2, FDXACB1, TTC7B,
ANKRD55, TPM1, CDRT4, SOX10, SLC35E2A, PAQR6, HEXIM2, BORCS5, GPR35, KIF21B, SLC38A5, MORF4L2, H4C12, CPNE5, PRPH2, POU4F3, PATL2, CTTN, FLVCR1-DT, RPH3A, SPCS2, EMC3-AS1, A2M-AS1, FCGR2C, PRKAR2B,
CDKL5, LOC100506979, ZFP57, LOC100507773, SIRAL2, GCA, RASSF6, PDK4, AKAP19, SLC12A7, ZNF431, RCAN2, MEST, ZNF23, PEAR1, CCR10, FRMD3, MICA, DDX3Y, ZNG1F, PMS2P9, RASGEF1B, CNNM3, SF3A3, ACCS,
LINC02915, FOSB, CD83, TNFAIP6, PRC1, TRAF5, CXCL5, ZNF780A, HOXD4, RBPMS2, LOC100272216, FCGBP, LTF, LOC100507525, EPM2A, PPP3R1, CCDC191, CAVIN2, TRANK1, MYOM1, HSD17B8, SNAI3, ARL17B, DDB2, PTPRM,
HES4, MT-ND6, CXorf65, IFI44, FAM81B, ADAT2, HERC5, ENKUR, EVI2A, CCT6A3P, LOC100128751, EDEM1, HSPA6, RBM43, CAMP, LOC102606465, LOC100132741, NBPF9, PPP1R2C, LOC729732, TXNDC11, NEK3, UBASH3A, SCGB1C1, IREB2,
TSPAN33, TMEM158, LENG8, LOC100131541, MYL9, RBM11, DDX11L2, SEC14L5, C19orf33, SLC24A3, SNX29P2, TIE1, RSAD2, LOC149401, LOC102724814, TRBV24-1, PLD6, BEND2, ERMN, ACVR1C, UTY, RUSF1, PLAAT4, LTBP1, TXLNGY,
STAP1, TCN2, H2BC8, C1QA, MX2, NT5M, HYMAI, DZIP3, RPS4Y1, CABP5, MGLL, ZNF879, THBS1, NCR3LG1, OLFM4, TRBV27, SND1-IT1, VTN, IGHV2-70, H2BC21, ARHGEF15, MTURN, RIGI, LOC100505608, LOC100507307,
NELL2, FAM24B, BTLA, PTPRK, DUSP2, INSL4, GPRC5D, GET1, EDNRB, CHKB-CPT1B, LOC100505656, H2AC8

Down-regulated or lower (288):
ABHD15 ADM ADORA3 ALKAL2 AMFR ANO5 AP1S1 AP5S1 APCDD1 APOBR APOC3 AQP10 ARHGEF10 ARRDC4 ASGR2 ATG14 ATP13A2 ATP6V1B1 ATP6V1E1 AZI2 BAGE4 BNC2 BPGM C10orf143 C12orf43
C14orf119 C17orf58 C8B CARNS1 CAV2 CD226 CD40LG CETN2 CH25H CHRNA7 CHST13 CHST14 CIRSR CKS1B CLEC12A CLEC12B CLIC3 CLMN CNTN6 COL13A1 COLEC10 CR1L CRYBB1 CRYM CRYZ
CSF2RB CST7 CTSW CXCL2 CXCL8 CYP2A7 CYSTM1 DACH1 DAO DBNDD2 DCLRE1A DCLRE1B DGAT2 DNAAF2 DNAL4 DRAXIN DSC2 EGR1 EID2B EIF2AK4 ELP4 ENPP5 EPDR1 ERAP2 EREG
EXOSC6 F2RL1 FAM169A FAM20A FAR2P2 FCGR1CP FCGR3B FCHO2 FCRLB FEZ1 FFAR2 FGFBP2 FLVCR2 FLYWCH2 FRAT1 FTO G0S2 GAGE5 GAS2L1 GAS6 GCSAML-AS1 GJA8 GK3 GLCE GMCL2
GNGT2 GPAT2 GPRASP2 GTF2H2B GZMB HACD2 HDHD3 HDIP1 HENMT1 HINT3 HLA-DQA1 HLA-DRB4 HLX HOXA9 HPCA HPR HSPA1A HSPA1B HTN3 HTRA1 HYPK IER3 IFNG IGFBP7 IK
IL10RB-DT IQGAP2 IRF2BPL ITPKC JAZF1 KCNJ15 KCTD11 KCTD21 KDM6A KIAA0408 KIR2DL5A KIR2DS2 KIR3DL3 KLHDC8B KLKB1 KLRC4 KLRD1 KLRF1 LDAF1 LEFTY1 LGALS4 LINC00189 LINC00528 LINC00622 LINC00963
LINC00968 LINC01094 LMO2 LOC100128737 LOC100131262 LOC100233156 LOC100287572 LOC100288009 LOC100288781 LOC100289049 LOC100310756 LOC100505501 LOC100505759 LOC100506312 LOC100506318 LOC100508342 LOC100510697 LOC100996286 LOC153546 LOC153577 LOC154761 LOC440149 LOC645984 LRG1 LRP2BP
LY6G6C MAGI2-AS3 MC1R MFHAS1 MFSD2B MGAT4C MGC24103 MIR22HG MLC1 MRPL33 MS4A4A MSC MTFMT MYF6 MYO6 NAP1L2 NAPSB NCAM1 NCR3 NEDD4 NID1 NINL NKG7 NLRP12 NR0B2
OAZ2 OTUD6B-AS1 PALLD PANX1 PAQR8 PAX8-AS1 PCDHGA4 PDGFD PET117 PGBD4 PLSCR1 POFUT4 POLR1F PRCC PRF1 PRICKLE1 PRMT6 PRPF4 PRSS23 PTGDR RELN REN RHOBTB3 RHOU RPEL1
SCG5 SELE SERAC1 SERPINA6 SERPINB7 SGMS2 SIGLEC12 SIGLEC17P SIGLEC5 SIGLEC9 SIRPB2 SLC1A6 SLC22A16 SLC46A2 SLC7A5P2 SMIM1 SNHG9 SOCS3 SPAST SPIN2A SPON2 SPRY2 SPSB2 SRXN1 ST6GALNAC3
STATH STEAP4 STK32B STMP1 TAF13 TBC1D8 TBX21 TCFL5 TDRD9 TKTL1 TLR8 TMCC3 TMEM121B TMEM185B TMPRSS11D TMT1B TNFRSF10C TSHZ3 TSIX TUSC1 UQCC4 USH2A UTS2 VPS33A WBP2
WDR41 XCL2 XIST XK XPC XPNPEP2 YBEY ZCWPW2 ZNF438 ZNF529-AS1 ZNF669 ZNF768 ZNF880

Study: GSE49515
